Organism: Homo sapiens
Source: Harmonizome dataset GEO Signatures of Differentially Expressed Genes for Viral Infections
Set type: virus perturbation
Association: gene-virus associations by differential expression of gene following viral infection
Measurement: gene expression by microarray

Increased expression (300):
MLANA, WDR11, PFDN2, TMED8, KRT10, ZSCAN22, HYAL3, FOS, TNFRSF1A, DAZAP2, ZFP36, PIM3, LCOR, EED, PCNX3, PIP4K2A, MUC8, FOSB, CPEB4, GRAMD4, SRSF6, HEATR1, TAB2, SPINT2, CHSY1,
PTCH1, NFIL3, BMAL1, TAB3, IER2, USP31, ADM, HCG4, MAT2A, WDR91, LIMS3, C19orf12, LHFPL4, GLYATL1, ZNF234, AP4E1, TTC9, ATP1B1, GSPT2, LOC100506458, YIPF2, CAMKK2, KBTBD6, GOPC, TNS4,
UBE2Q1, ERGIC1, RNF169, HOMER1, HLCS, ZFP36L1, METTL13, TMEM132A, TSLIG2, TEF, RNF217, SNN, ST7-AS1, NUP50, MORC2, G6PC2, USB1, RNF11, PSKH1, ARMCX5, CEMIP2, HACD2, POFUT4, BACH1, CCT6A2P,
CMTM1, BAG5, MMEL1, ASB7, PSMB4, TRAF3IP2-AS1, DCUN1D5, RCL1, THRAP3, PEX14, ALG11, PGK1, PCDHB10, PACC1, TXNL4A, RAPGEF3, LCMT2, DCUN1D3, CACTIN, ETF1, FAM114A1, MRPS30, ADAMTSL5, FAM185A, GTPBP4,
APOL2, PREP, SPTLC1, NME2, EMC8, TFEB, TOR1AIP2, FBXL18, ZC3HAV1, HES1, GEMIN4, TP53BP2, TMEM187, CD55, HSFX1, RASAL2, PRR4, JMY, FDXACB1, TIMP2, SLC39A9, RBM15B, AIFM1, TMCC1, PRMT2IP,
IL20RA, SLC41A1, SIN3B, FECH, MMACHC, ZFP82, SMAP2, LOC100270746, DUSP23, CARD10, OSGIN2, MCFD2, FAM110C, MFN2, GRN, EP400P1, CREBZF, IRX1, PTCRA, H3-3A, BDKRB1, LPP, SLC35F2, FAM222B, PGAP1,
MAPK1IP1L, SLC8A1, RMND5A, GCN1, P2RY2, ZNF608, CX3CR1, EIF5, CFL2, PIGT, GAST, JUNB, FOXD2-AS1, NPL, RPAP2, PTPDC1, PRDM2, THSD1, CEBPD, S100A3, HSF1, P3H2, SYVN1, TIPARP, FEM1B,
A1CF, KIF2A, VCF1, KCNC4, BNIP2, CLPP, NDUFC1, PURB, ZNF516, ZNF415, CD274, ZNF585A, APOLD1, PC, CNTNAP3B, KLKB1, KCMF1, NDUFAF8, PTP4A1, PRAG1, CSRNP1, HECA, HEXIM1, VTI1B, MTFMT,
SCYL3, RTN4IP1, SH3PXD2B, DAAM1, DUSP1, AIMP2, GNA13, KPNA4, PHAX, MAP3K11, SPAG5-AS1, ZNF558, PCDH1, KRT31, LRBA, PSMD7, RRS1, USP39, PPP1R8, PTEN, HSD17B1, PTK2B, BORCS5, KIF13A, PIP4P2,
PTPRK, FDX1, MTR, MEF2A, AIG1, ANGEL1, ESRP1, PARP2, BEGAIN, CPA3, VCX2, BTBD1, MMP28, XYLT2, IRX6, RAD18, H4C16, SLC25A3, EPC1, GRSF1, GTF2A2, LOC100505912, CARD6, H2BC5, LOC646626,
IL34, ZNF333, OR2A7, STON2, EGR1, TTPAL, HUS1B, ETV3, SUFU, PLEKHA7, BDKRB2, ZNF750, HPS4, EPM2A, B3GNT8, SLC25A44, RFFL, ANKRD36BP1, BEX3, KIFBP, TECPR2, LAPTM4A, FNDC3B, EBLN2, PCGF1,
MTMR3, STX16, MRPS10, TAF7, CMYA5, MED13, HNRNPD, IL36R, HERPUD1, F11R, SENP5, DENND2A, UIMC1, YY1AP1, ENDOD1, ZNF71, RXFP3, BCL3, TSR1, SLC25A15, ALG10, ERICH1, ZACN, ID1, ARL2BP

Decreased expression (300):
GORASP1, SLC25A38, SP110, APMAP, ZMAT2, RUFY2, KLHL12, HLA-F, C17orf75, MRPS5, SLC9A1, RNASEH1, SPPL2A, NGLY1, ZNF302, CLP1, PIGY, IL10RB, NIT2, NIPSNAP3A, LOC389831, DDX17, SLC25A27, ZNF554, RBM39,
CHST9, RP9, TMEM128, ZNF862, CACUL1, INTS7, CTSC, ARHGAP5-AS1, AGR2, C9orf78, SEC23B, UBAP2L, INTS4, EIF4A3, MED17, TTC38, ARV1, GDI2, PSEN1, CDK9, SDHAP2, BORCS7, TUG1, MYLIP, SLC11A2,
GALNT11, ITPRIP, EEFSEC, ZNF35, HSF2, CDYL, EIF4H, SCO1, HLA-DRA, TIMM50, RBM47, PRPF4, ZNF354A, SEC13, HSD17B12, TRIM25, RWDD2A, RHOT1, RBM5, ATP8B1, RP1L1, LOC728715, GNAI3, DESI1, ZAR1,
NIPAL3, PMS2P4, RPL4, MIGA2, CSTF3, PRKRIP1, ZDHHC17, WBP1L, FLCN, LYRM2, TMED5, FANCL, PTS, STMN1, DIAPH1, TRIR, SNRNP27, FGFR1, ANP32E, PSMA7, POLR2K, PSPC1, GOLGA2, MCL1, TRIP4,
SEPTIN3, TMEM70, C1orf198, GEMIN5, POLG2, KHDC4, WNT1, GABPB1-AS1, MLYCD, NBPF10, LDB1, VKORC1L1, LARS1, RETREG3, TOP6BL, SEPSECS, AASDH, CARD11, NANS, LOC100133050, KCNK15, HINT1, ZBTB33, ME2, TIMM23,
ALDH9A1, AGGF1, YIPF6, CCDC66, CTSS, PRRX2, FNTA, RPN2, SRGAP1, PSMD4, SECTM1, TBCB, PDIA3, HNRNPC, MLPH, SYCP2, AQP4, LOC220729, GART, ANKRD10, FKBP4, RNU12, TRIQK, MAPKAP1, PIGC,
CARMIL1, SPTLC2, IER5L, LOC202181, CYP20A1, ZNF708, CFB, PDCD2L, H4C12, MELTF-AS1, NAXD, KLHDC10, ORC5, SLC45A3, CCDC142, FNIP1, POLR2B, ZNF326, WASHC2A, C8orf33, NUP37, PRMT5, PPP1R21, EIF3I, C2orf76,
CAP1, DNAJC8, PFDN1, ZNF875, PPT1, GOLGA8T, TMEM183BP, HACL1, LOC100131564, COPE, KPNB1, ERVK13-1, H3C1, OMA1, TFG, VWA5A, SLC26A1, DMXL2, MRPL32, PPIB, SLC31A1, PIP5K1A, DOLPP1, ZNF397, RARS2,
MESD, UBAC2, LYN, GOLGA6L9, NDUFA9, CLIC1, CLK4, MIR17HG, MPDU1, NIP7, DNMBP, OGT, GUSBP1, ALKBH8, GLO1, SMARCD2, PAX9, DTNB, SYF2, HMGB3P1, ST20-AS1, CHURC1, TMEM230, OXSM, DPH5,
PSMC2, RNPS1, NDUFS5, DDX55, NUBP1, PATJ, ARL16, VAMP7, RAB3GAP1, FIG4, PLIN3, TSPAN31, BUB3, RNF34, ZBED8L, YWHAE, TIPRL, P4HB, FTH1, SVOPL, KDELR3, ANKRD6, ANKRD18CP, CENATAC, TUBA3D,
ANXA2P1, MTMR8, WASHC3, FAM107B, PMS2P3, TIMCC, PARP3, LOC727820, CCT6A, ASTE1, CNOT9, ZNG1E, CNOT2, C14orf119, LIFR-AS1, KLHL27, EMC4, RAB7A, SNX9, NCAN, NUDT9P1, METTL21A, NUCLEOLIN, CTNNB1, CYFIP1,
SQOR, CASS4, BTG3, SLC17A5, PEX2, ATRAID, MRRF, ZFC3H1, ARF1, NDUFA8, POMP, LOC100131929, RACK1, TMEM44, HTATIP2, CLPTM1L, INTS6-AS1, LSM5, MRPL58, H2AC20, ZNF785, LOC100507460, THOC5, SLC25A20, SNHG7

Gene set: SARS-CoV_12Hour_23935999_GSE47960
Study: GSE47960
Link: http://www.ncbi.nlm.nih.gov/geo/query/acc.cgi?acc=GSE47960
